Organism: Homo sapiens
Source: Enrichr library LINCS L1000 Chem Pert
Set type: genes differentially expressed after treatment with a drug or compound
Resource: https://clue.io/

Up-regulated or higher (116):
- AASS (aminoadipate-semialdehyde synthase)
- ABCA1 (ATP binding cassette subfamily A member 1)
- ABCA4 (ATP binding cassette subfamily A member 4)
- ABHD2 (abhydrolase domain containing 2, acylglycerol lipase)
- ACAA2 (acetyl-CoA acyltransferase 2)
- ACKR1 (atypical chemokine receptor 1 (Duffy blood group))
- ACTL6B (actin like 6B)
- ACVR1 (activin A receptor type 1)
- ADH5 (alcohol dehydrogenase 5 (class III), chi polypeptide)
- ADRA1A (adrenoceptor alpha 1A)
- APC2 (APC regulator of Wnt signaling pathway 2)
- APOE (apolipoprotein E)
- APOOL (apolipoprotein O like)
- ARHGAP19 (Rho GTPase activating protein 19)
- ASIC2 (acid sensing ion channel subunit 2)
- ATP6V1E1 (ATPase H+ transporting V1 subunit E1)
- ATXN10 (ataxin 10)
- BIRC2 (baculoviral IAP repeat containing 2)
- C19orf53 (chromosome 19 open reading frame 53)
- C5 (complement C5)
- CALY (calcyon neuron specific vesicular protein)
- CASC3 (CASC3 exon junction complex subunit)
- CBLL1 (Cbl proto-oncogene like 1)
- CCDC144A (coiled-coil domain containing 144A)
- CCL25 (C-C motif chemokine ligand 25)
- CCR9 (C-C motif chemokine receptor 9)
- CD300A (CD300a molecule)
- CDH3 (cadherin 3)
- CDK10 (cyclin dependent kinase 10)
- CEP76 (centrosomal protein 76)
- CLCNKB (chloride voltage-gated channel Kb)
- COLGALT2 (collagen beta(1-O)galactosyltransferase 2)
- CPD (carboxypeptidase D)
- CTF1 (cardiotrophin 1)
- DCAF11 (DDB1 and CUL4 associated factor 11)
- DCK (deoxycytidine kinase)
- DICER1 (dicer 1, ribonuclease III)
- DYNC1LI2 (dynein cytoplasmic 1 light intermediate chain 2)
- EHD2 (EH domain containing 2)
- EPS8 (EGFR pathway substrate 8, signaling adaptor)
- ERAL1 (Era like 12S mitochondrial rRNA chaperone 1)
- FAIM (Fas apoptotic inhibitory molecule)
- FEV (FEV transcription factor, ETS family member)
- FLJ42627 (uncharacterized LOC645644)
- FOXG1 (forkhead box G1)
- GABRP (gamma-aminobutyric acid type A receptor subunit pi)
- GADD45B (growth arrest and DNA damage inducible beta)
- GHR (growth hormone receptor)
- GRN (granulin precursor)
- GTF2H3 (general transcription factor IIH subunit 3)
- GYS1 (glycogen synthase 1)
- HSP90B1 (heat shock protein 90 beta family member 1)
- HSPH1 (heat shock protein family H (Hsp110) member 1)
- HTR3A (5-hydroxytryptamine receptor 3A)
- HTRA1 (HtrA serine peptidase 1)
- IFT122 (intraflagellar transport 122)
- IGHM (immunoglobulin heavy constant mu)
- IL12A (interleukin 12A)
- IL16 (interleukin 16)
- ITGB3 (integrin subunit beta 3)
- JAG1 (jagged canonical Notch ligand 1)
- JMJD7 (jumonji domain containing 7)
- KANSL1L (KAT8 regulatory NSL complex subunit 1 like)
- KIR2DS5 (killer cell immunoglobulin like receptor, two Ig domains and short cytoplasmic tail 5)
- LONP2 (lon peptidase 2, peroxisomal)
- MAP2K2 (mitogen-activated protein kinase kinase 2)
- MAPRE3 (microtubule associated protein RP/EB family member 3)
- MBNL2 (muscleblind like splicing regulator 2)
- MEIS3P1 (Meis homeobox 3 pseudogene 1)
- MELK (maternal embryonic leucine zipper kinase)
- MT1G (metallothionein 1G)
- MTMR7 (myotubularin related protein 7)
- NBR1 (NBR1 autophagy cargo receptor)
- NCR3 (natural cytotoxicity triggering receptor 3)
- NKAPD1 (NKAP domain containing 1)
- NOTCH1 (notch receptor 1)
- NPBWR2 (neuropeptides B and W receptor 2)
- NPEPL1 (aminopeptidase like 1)
- NPHP4 (nephrocystin 4)
- NR0B2 (nuclear receptor subfamily 0 group B member 2)
- NR2F6 (nuclear receptor subfamily 2 group F member 6)
- NR4A3 (nuclear receptor subfamily 4 group A member 3)
- OAT (ornithine aminotransferase)
- OSBPL7 (oxysterol binding protein like 7)
- PAX4 (paired box 4)
- PCLAF (PCNA clamp associated factor)
- PDGFRA (platelet derived growth factor receptor alpha)
- PHKA1 (phosphorylase kinase regulatory subunit alpha 1)
- PLCE1 (phospholipase C epsilon 1)
- PLS1 (plastin 1)
- PMP22 (peripheral myelin protein 22)
- PMPCA (peptidase, mitochondrial processing subunit alpha)
- PNLIPRP2 (pancreatic lipase related protein 2 (gene/pseudogene))
- PPP1R14B (protein phosphatase 1 regulatory inhibitor subunit 14B)
- PSMB8 (proteasome 20S subunit beta 8)
- PSMD10 (proteasome 26S subunit, non-ATPase 10)
- PTK2B (protein tyrosine kinase 2 beta)
- PTN (pleiotrophin)
- QTGAL (queuosine-tRNA galactosyltransferase)
- RARB (retinoic acid receptor beta)
- REEP4 (receptor accessory protein 4)
- RNH1 (ribonuclease/angiogenin inhibitor 1)
- SEC63 (SEC63 protein translocation regulator)
- SIGLEC8 (sialic acid binding Ig like lectin 8)
- SIRT3 (sirtuin 3)
- SNHG20 (small nucleolar RNA host gene 20)
- SPICE1 (spindle and centriole associated protein 1)
- ST3GAL6 (ST3 beta-galactoside alpha-2,3-sialyltransferase 6)
- STIMATE (STIM activating enhancer)
- TANK (TRAF family member associated NFKB activator)
- TJAP1 (tight junction associated protein 1)
- TLCD3A (TLC domain containing 3A)
- UGT8 (UDP glycosyltransferase 8)
- WASHC3 (WASH complex subunit 3)
- ZC3H7B (zinc finger CCCH-type containing 7B)
- ZXDB (zinc finger X-linked duplicated B)

Down-regulated or lower (59):
MYL9 ARHGAP15 BTF3 CNIH1 CCNC MAPKAPK2 CD7 ARID5B NPAS2 COQ8A ZNF91 NUS1P3 PPID OGDH ZNF862 CCDC40 TAF6 HROB ATP6V0E1 CACNB1 CDK16 DDX3X CCDC33 OXA1L ARRB2
ANKRD36BP2 ASPH ERVMER34-1 COL2A1 HGF NPR2 ABAT BAHD1 CHIC2 GPLD1 ASB1 BAD RPN1 DCP1A EGFR TP53BP1 HCG4 DYRK1B GABBR1 RECK ATP2B1 DNTTIP2 CWC25 PSME2 NRCAM
LSR ATP6V0A2 ALMS1 ACKR4 ITGB5 PPIB FFAR2 SPAG7 DAXX

Set: CPC001 HA1E 6H-arp 101-10.0
